Organism: Homo sapiens
Source: Enrichr library Diabetes Perturbations GEO 2022
Set type: genes differentially expressed in disease samples or models against controls
Resource: https://appyters.maayanlab.cloud/#/Gene_Expression_T2D_Signatures

Down-regulated or lower (121):
ABCG5, ADAMDEC1, ADGRG7, ALDOB, ALPI, AOC1, APOA1, APOA4, APOB, APOC2, AREG, ARG2, B3GNT5, BANK1, BFSP2, BLK, BTLA, BTNL2, CCR6, CCR7, CD19, CD22, CD37, CD6, CD79B,
CDH17, CDHR5, CDX1, CDX2, CEACAM18, CLCA1, CLRN3, CPS1, CR2, CTLA4, CXCL13, DSC3, DUOX2, ENTPD8, FABP1, FABP2, FAM3B, FBP2, FCMR, FCRL1, GAL3ST2, GIMAP7, GPR18, GSTA1, GSTM3,
GUCA2B, GZMA, GZMB, HAVCR1, HSD17B6, ICOS, IRF4, ISX, ITK, JCHAIN, KCNS3, KRT20, LGALS2, LIPC, LTB, LY6D, LYPD8, MCOLN2, MEF2B, MEP1B, MOGAT2, MS4A1, MUC13, MUC2, MYO1A,
NANP, NPC1L1, NRAP, OTOP3, P2RY10, PAX5, PDZK1, PIGR, PLAC8, POU2AF1, PRAP1, RBP2, REG3G, RGS13, S100G, SCN4A, SERPINA7, SLAMF1, SLC13A2, SLC28A1, SLC30A10, SLC51A, SLC51B, SLC7A9, SLC9A2,
SLC9A3, SLPI, SPIB, SULT1B1, TFF3, TGM7, TM4SF20, TM4SF5, TMEM236, TMEM54, TMPRSS15, TREH, TREML2, TRIM31, TRIM40, TSPAN1, UBD, UGT1A1, UGT2A3, VPREB3, ZBED6

Gene set: GSE155612 Mettl3flox -OE-Mettl3KO Mm Islet
Study: GSE155612
